SB-705498
Homo sapiens, Enrichr library LINCS L1000 Chem Pert Consensus Sigs

Set type: genes differentially expressed after treatment with a drug or compound
Resource: https://maayanlab.cloud/sigcom-lincs/#/Download

Up-regulated or higher (244):
CDC42EP4, TRIB3, DLX5, GNAI1, CPOX, TLE1, PSIP1, MAGEB2, PRPF4, HOXC6, SVIL, AKAP12, EIF2S3, HBD, LUC7L2, ALCAM, TUBB4B, VDAC1, SMURF2, NEFH, ZC3H4, MSANTD2, WLS, NR4A2, NFATC3,
PRAME, ARNT2, NOTCH2NLA, TIAM1, BAZ1A, ANXA1, IGLL1, PCDH9, MYBL1, PERP, MME, JADE1, MEIS2, TSPAN5, VEGFA, PHLDA1, CHST2, SCRIB, MKNK2, SLC39A6, HGF, HNRNPU, TWIST1, ARG2, MID1IP1,
CEP170, LGALS3, ROBO1, TGOLN2, CNOT4, SOX9, PHLDA2, TARP, ACOT7, SH3YL1, GPM6B, P3H2, PIP4K2A, TFPI2, XPC, MAGEA3, NTRK2, TIMP1, SET, FZD2, CDC25B, PUDP, EIF4B, XPOT, ZNF185,
MAF, ZNF160, ANPEP, STC2, LYST, SUPT16H, BCR, MBOAT7, S100A11, DCLRE1C, PSMD5, PPP3CA, GMPR, AUTS2, CHD7, PLTP, SHC1, MLEC, COG7, TMEM131L, RBM26, TGFBI, SERPINE2, BMP4, IGFBP4,
SLC25A37, TRAPPC2, TRH, PIAS3, ZNF532, PDE4B, PRKCA, HERC2, AFF1, TPBG, TBL1X, ZNF652, KRT5, PRR11, SLC7A5, DDX21, MAGEA12, ID1, LEF1, SLC22A4, DOCK10, OFD1, DYNC1I1, GALNT10, PKIA,
ABCC1, ARID5B, TMX4, KDM5C, TRIM2, LGR5, GPD1L, ANXA3, VCL, TTI1, TNFRSF21, PDE8A, AQP3, GRIA2, CSGALNACT1, GDF15, HERPUD1, NAV2, HUWE1, COLEC12, DDAH1, TIMELESS, LY6E, SLC5A6, HES1,
SOX4, ASPM, COCH, PCOLCE, SPR, SORL1, ATP8A1, APLP2, CCP110, ACLY, SLC2A1, CFD, DMD, CAPRIN2, CENPE, RHOBTB3, GPI, STEAP3, NCOA6, PRRC2C, MFAP2, DKK1, TGFA, FBXL12, UBA1,
MAGEA6, ADIRF, SEMA3C, XPNPEP1, LGALS1, CSTA, CCNF, CRYBG1, AMPD2, NT5E, NCAPD3, LY75, SLC25A13, SYT1, KLHL9, MAMLD1, RBM34, ESPL1, LAMB1, PITRM1, CADM1, HK2, ZBTB20, TFF1, PFKFB3,
CCDC86, PRPF8, CAD, DNMBP, ALAS2, TFF3, TBC1D4, HILPDA, UCP2, KRT13, PTCH1, DUSP6, NOTCH2, KRT15, TGFBR2, IGSF3, FSCN1, S100A10, RAB9A, DUSP4, WDR43, WIF1, ERAP2, GOLGA8H, GTF3C1,
SLC6A8, BCL2L1, SLC4A1, SLC39A4, NTS, AHSP, SNCA, YTHDF1, FABP6, NPIPB3, CYP1B1, ARL4A, SMC1A, SFRP1, BDH2, LTF, DNAAF5, VEZF1, PDGFC

Down-regulated or lower (247):
FABP1, RRAGC, TIMP3, SAR1B, FGA, CCR2, PDHX, IL1B, LEPROT, KCNE4, GAS1, MRPS28, MED21, TM4SF4, AMBP, HSD17B2, SLC1A1, S100A8, ARG1, CXCL2, ASS1, POU2AF1, APIP, PCDH17, SMCO4,
CLEC7A, PIPOX, UGT2B17, ASPN, RNASE1, THBS2, LY96, HDAC9, SERPING1, TNFAIP3, SCRG1, GIMAP4, TMEM14B, GULP1, ORM1, DCN, AGT, INSR, DMAC2L, GC, EVI2A, LCN2, MRPL39, LGALS4, CCL20,
LYRM4, FGG, HOPX, TRAPPC3, BTG2, UNC50, DAPK1, GREM1, LIMCH1, IFIT1, SOX11, CXCL14, TSPAN8, CRYAB, RBX1, MUC4, CXCL1, MAIP1, BHLHE41, TNFAIP6, MMP10, RARRES2, ASRGL1, MAP7, ARL8B,
ADAMDEC1, CRP, COL10A1, NPTX2, MS4A4A, ME1, CCL11, PDGFRL, MGAT4A, MFAP5, IFI44, MMP7, TMEM123, EFNA1, SLAMF7, EMP1, LST1, RETREG1, JCHAIN, CRELD2, SDC3, SERPINC1, PSMA3, MAP3K8, KHDRBS3,
GATA6, PDLIM3, S100A9, PSMB2, SPARC, PROM1, FBXO11, ATP6V1D, SLC7A11, CXCL8, ADH1B, PFKL, CXCL6, DYNC1I2, WT1, NCAM1, SFRP4, CAP2, CPB2, PLA2G2A, EIF1AY, ST6GALNAC5, RSAD2, DYNC1LI2, CDH6,
ATF3, MBP, ACKR3, MAP3K7CL, METTL5, FBXO3, MSLN, CRK, OAS1, CD52, GOLT1B, AKR1B10, LUM, C1R, USP9Y, FGL1, EAF2, TANK, KLK5, ELK3, CXCL5, HSD17B6, PLGRKT, CNN1, SERPINF1,
CP, ARL5A, CXCL13, ACAT1, HIPK3, RBPMS, CASP3, DDX3Y, DOK5, TMEM126B, KDM5D, APOC2, CXCL10, CFB, LYPLA1, DIPK1A, TMEM59, CD27, MMP11, ZSCAN31, CALD1, AMDHD2, PLSCR1, SCG5, PPIF,
PLN, CLCA1, A2M, STUB1, UGT2B15, CD2, RAMP1, MANEA, RASGRP1, C1S, ACTR3, CXCL11, MICAL2, METRN, SPON1, FYB1, UCHL1, CLIC5, BAD, DHRS7, MPC1, CFH, LYPD1, ALOX5AP, MXRA5,
BARD1, ITGB1BP1, JAM2, FGB, TNFSF10, PLA1A, BEX4, CD93, GZMK, SST, NINJ2, NDUFB5, TCEAL9, SLC38A6, CLEC2B, SERPINA3, LMO2, RPS4Y1, RTP4, MYH10, MYLK, CPVL, AK4, EHF, LYN,
AIF1, TDO2, FTH1, SPINK2, GPX3, MZT2A, GTPBP8, MX2, PSMD10, FASTKD1, SPINK1, C3, CHI3L1, IFI44L, SUB1, TXNDC9, PKP2, TOX3, TNFRSF17, HAT1, CXCL9, CCN2
